Organism: Homo sapiens
Source: Enrichr library LINCS L1000 Chem Pert
Set type: genes differentially expressed after treatment with a drug or compound
Resource: https://clue.io/

Up-regulated or higher (54):
- ACAD8 (acyl-CoA dehydrogenase family member 8)
- ACSL5 (acyl-CoA synthetase long chain family member 5)
- ADAMTS8 (ADAM metallopeptidase with thrombospondin type 1 motif 8)
- ANGEL2 (angel homolog 2)
- ARF6 (ARF GTPase 6)
- ARIH1 (ariadne RBR E3 ubiquitin protein ligase 1)
- ATXN1 (ataxin 1)
- ATXN10 (ataxin 10)
- B9D2 (B9 domain containing 2)
- BCLAF1 (BCL2 associated transcription factor 1)
- BMP10 (bone morphogenetic protein 10)
- C1orf35 (chromosome 1 open reading frame 35)
- CACNA1I (calcium voltage-gated channel subunit alpha1 I)
- CAND1 (cullin associated and neddylation dissociated 1)
- CARS2 (cysteinyl-tRNA synthetase 2, mitochondrial)
- CEP104 (centrosomal protein 104)
- CLDN15 (claudin 15)
- COMMD8 (COMM domain containing 8)
- CUL9 (cullin 9)
- CYP51A1 (cytochrome P450 family 51 subfamily A member 1)
- DECR2 (2,4-dienoyl-CoA reductase 2)
- DKFZP434A062 (uncharacterized LOC26102)
- DTNA (dystrobrevin alpha)
- EI24 (EI24 autophagy associated transmembrane protein)
- EIF5A (eukaryotic translation initiation factor 5A)
- EPHX2 (epoxide hydrolase 2)
- EXOG (exo/endonuclease G)
- GAS2 (growth arrest specific 2)
- GCLC (glutamate-cysteine ligase catalytic subunit)
- HAVCR1 (hepatitis A virus cellular receptor 1)
- HNRNPA3 (heterogeneous nuclear ribonucleoprotein A3)
- HTR5A (5-hydroxytryptamine receptor 5A)
- INKA2 (inka box actin regulator 2)
- IQCC (IQ motif containing C)
- KCNJ12 (potassium inwardly rectifying channel subfamily J member 12)
- LAMB4 (laminin subunit beta 4)
- LDB3 (LIM domain binding 3)
- LPGAT1 (lysophosphatidylglycerol acyltransferase 1)
- LRP3 (LDL receptor related protein 3)
- MPP3 (MAGUK p55 scaffold protein 3)
- NRG1 (neuregulin 1)
- OPRM1 (opioid receptor mu 1)
- PIGB (phosphatidylinositol glycan anchor biosynthesis class B)
- PIGF (phosphatidylinositol glycan anchor biosynthesis class F)
- PNP (purine nucleoside phosphorylase)
- PPP2R3C (protein phosphatase 2 regulatory subunit B''gamma)
- PPP2R5A (protein phosphatase 2 regulatory subunit B'alpha)
- PPWD1 (peptidylprolyl isomerase domain and WD repeat containing 1)
- PROS1 (protein S)
- PRPF18 (pre-mRNA processing factor 18)
- RREB1 (ras responsive element binding protein 1)
- SLC26A1 (solute carrier family 26 member 1)
- TMT1A (thiol methyltransferase 1A)
- UBOX5 (U-box domain containing 5)

Down-regulated or lower (96):
AASDHPPT, ACTB, ACTG1, ACTL7A, ALDH6A1, ANXA3, ARHGAP35, ARID3B, ARL1, ARRB2, ASAP3, ASB4, ASGR2, ASMT, ASPN, ATP2A3, ATP8B4, ATP9A, BAZ2A, BRCA2, BTF3, C11orf71, CALCRL, CALM1, CASP10,
CCDC15, CD3G, CD4, CD7, CDK4, CEACAM1, CENPM, CES3, CHD3, CLEC5A, CMPK1, CNNM3, CNOT4, CNTLN, CPNE3, CSNK1D, CTNND1, CUL5, DBP, DDX10, DDX27, DECR1, DHX9, DUSP3, ESR1,
FOLH1, GABBR1, GATA3, GBE1, GH1, GHITM, GPR161, GPX1, GUSBP11, H4C4, ID2, IFNA2, IGSF3, KLHL35, KRT84, LAGE3, LSR, MNAT1, MTCL1, MYL9, NEDD4L, NPY, NR4A2, NRSN2, PGGHG,
PIN1, PLXNB2, PRCP, PTMA, RAB27A, RAI14, RBM15B, RETREG2, REX1BD, ST7, SYPL1, TM9SF3, TMCO1, TNIP1, TOPBP1, TOR1A, WIPF2, ZC2HC1C, ZNF10, ZNF586, ZNF862

Set: CPC008 MCF7 24H-vu0365121-1-10.0
